Set: CPC004 HT29 6H-dephostatin-10.0
Species: Homo sapiens
Database: Enrichr library LINCS L1000 Chem Pert
Set type: genes differentially expressed after treatment with a drug or compound
Resource: https://clue.io/

Up-regulated or higher (12):
- AMDHD2 (amidohydrolase domain containing 2)
- H2BC4 (H2B clustered histone 4)
- CASP6 (caspase 6)
- APBB2 (amyloid beta precursor protein binding family B member 2)
- CCND2 (cyclin D2)
- DRD1 (dopamine receptor D1)
- AK2 (adenylate kinase 2)
- AKAP13 (A-kinase anchoring protein 13)
- GABRR2 (gamma-aminobutyric acid type A receptor subunit rho2)
- B3GALT1 (beta-1,3-galactosyltransferase 1)
- GBE1 (1,4-alpha-glucan branching enzyme 1)
- NOS3 (nitric oxide synthase 3)

Down-regulated or lower (21):
- PRKCI (protein kinase C iota)
- CXCR5 (C-X-C motif chemokine receptor 5)
- ERBB2 (erb-b2 receptor tyrosine kinase 2)
- COL4A3 (collagen type IV alpha 3 chain)
- PHC1 (polyhomeotic homolog 1)
- COPS7B (COP9 signalosome subunit 7B)
- ACKR4 (atypical chemokine receptor 4)
- LHX1 (LIM homeobox 1)
- ATXN1 (ataxin 1)
- BEX4 (brain expressed X-linked 4)
- IGFBP2 (insulin like growth factor binding protein 2)
- IGFBP1 (insulin like growth factor binding protein 1)
- PDIA6 (protein disulfide isomerase family A member 6)
- ACTL7A (actin like 7A)
- HMOX1 (heme oxygenase 1)
- B4GALT7 (beta-1,4-galactosyltransferase 7)
- INPP5D (inositol polyphosphate-5-phosphatase D)
- ADAM18 (ADAM metallopeptidase domain 18)
- BIRC3 (baculoviral IAP repeat containing 3)
- NALF2 (NALCN channel auxiliary factor 2)
- GGCX (gamma-glutamyl carboxylase)
